# LJP007 A549 24H-INK-128-10

Organism: Homo sapiens
Source: Enrichr library LINCS L1000 Chem Pert
Set type: genes differentially expressed after treatment with a drug or compound
Resource: https://clue.io/

Up-regulated or higher (58):
ABCC3, AHR, AREG, ASAH1, BTBD3, CCNG2, CDK19, CEBPA, CIRBP, CTSA, CTSD, CUTA, CYP1B1, DHRS3, EPAS1, FOXO4, GAA, GSE1, HBP1, HPGD, HTATIP2, IGFBP6, INHBB, IRS1, IRS2,
KYNU, LDOC1, LEPR, LXN, LY75, MAFF, MET, MID1, MNT, NAV2, NPDC1, NT5E, PDCD4, PLPP3, PPL, PRAF2, PTGES, RASGRP1, SPATA20, TACSTD2, TFPI, TGM2, TM4SF4, TPP1, TSC22D1,
TSC22D3, TSKU, TSPAN4, TXNIP, VAT1, WDR45, WIPI1, YPEL5

Down-regulated or lower (55):
AK4, ASF1B, ATAD2, BIRC5, CDC45, CDC6, CDCA3, CENPN, CENPU, DHFR, DSCC1, DTL, EIF4EBP1, EXO1, FANCI, G3BP1, GINS1, GLIPR1, HAT1, HELLS, HJURP, KIF18B, KIF4A, LMNB1, LTF,
MCM3, MCM4, MCM5, MELK, MTF2, NCAPG2, OIP5, PGAM1, PSAT1, PYCR1, RAD51, RAD54B, RFC2, RFC3, RFC4, S100A1, SCGB1D2, SCGB2A1, SCGB2A2, SDF2L1, SNRNP40, SPC25, TFDP1, TFF3, THBS1,
TK1, TUBG1, USP1, WT1, YKT6
